Gene set: LJP006 HME1 3H-A443654-0.12
Species: Homo sapiens
Database: Enrichr library LINCS L1000 Chem Pert
Set type: genes differentially expressed after treatment with a drug or compound
Resource: https://clue.io/

Up-regulated or higher (39):
- GCLC (glutamate-cysteine ligase catalytic subunit)
- MUC16 (mucin 16, cell surface associated)
- CCR1 (C-C motif chemokine receptor 1)
- TSC22D3 (TSC22 domain family member 3)
- CPVL (carboxypeptidase vitellogenic like)
- ALDH3A2 (aldehyde dehydrogenase 3 family member A2)
- NMU (neuromedin U)
- CNPY3 (canopy FGF signaling regulator 3)
- GOLGA8H (golgin A8 family member H)
- IRS2 (insulin receptor substrate 2)
- NEB (nebulin)
- IGFBP2 (insulin like growth factor binding protein 2)
- KRT4 (keratin 4)
- HLA-DQA1 (major histocompatibility complex, class II, DQ alpha 1)
- ALDH3A1 (aldehyde dehydrogenase 3 family member A1)
- STAB1 (stabilin 1)
- SELENOP (selenoprotein P)
- C3 (complement C3)
- FOXG1 (forkhead box G1)
- TWIST1 (twist family bHLH transcription factor 1)
- ACTA1 (actin alpha 1, skeletal muscle)
- SLC11A2 (solute carrier family 11 member 2)
- GLUL (glutamate-ammonia ligase)
- MUC5B (mucin 5B, oligomeric mucus/gel-forming)
- TNNT1 (troponin T1, slow skeletal type)
- MAFB (MAF bZIP transcription factor B)
- KLK11 (kallikrein related peptidase 11)
- PLA2G2A (phospholipase A2 group IIA)
- RASGRP1 (RAS guanyl releasing protein 1)
- BHLHE40 (basic helix-loop-helix family member e40)
- SLC1A3 (solute carrier family 1 member 3)
- FHL1 (four and a half LIM domains 1)
- SLN (sarcolipin)
- PDK4 (pyruvate dehydrogenase kinase 4)
- SDC2 (syndecan 2)
- GPX3 (glutathione peroxidase 3)
- ANKRD10 (ankyrin repeat domain 10)
- CD74 (CD74 molecule)
- NFATC3 (nuclear factor of activated T cells 3)

Down-regulated or lower (37):
PDGFA, FST, DHRS2, PLIN2, CCNF, PNP, KDM3A, TLR4, CKS2, SCD, TEX10, LOXL2, DNAJA1, MMP12, USP6NL, CD200, PTGS2, TSC22D2, MAT2A, NOL11, DDIT4, CCL20, GCH1, FGL2, LXN,
SNAP25, ICAM1, PXDN, SERPINB9, HSPA8, ISG20, TBC1D9, NRIP1, RRS1, AMIGO2, HAS2, FAS
